Organism: Homo sapiens
Source: Enrichr library Aging Perturbations from GEO
Set type: genes differentially expressed between older and younger samples
Resource: http://www.ncbi.nlm.nih.gov/geo/

Up-regulated or higher (362):
NFIC, FAS, PKDCC, ATF7IP, KIAA0319L, PPP1R16A, NFIX, FOSL2, PPP6C, EMC4, RPS27A, HINT1, KARS1, RAB11FIP3, QSER1, LYSMD2, TMEM230, RSL24D1, MALAT1, JPT1, FBXO31, SLCO5A1, TMEM182, THRSP, ALPK2,
PRPF8, RNF146, GSDMC, STUB1, SLC27A1, LINC00324, SLC38A2, CHMP4B, PEAK1, CYP4X1, RPL18, PDK4, CRIM1, ATP1B4, PRKAR2A, ARPP21, RAD23B, LOC729680, FAM220A, TMED4, RPL35A, PDLIM3, SMYD1, PPP1R15B, LEPROT,
MGST1, AQP4, KIAA1191, MLIP, CAVIN4, TCEA3, TRDN, CLIP4, FEM1A, ABLIM2, HP1BP3, IL6R, RPS5, DHX36, CYBRD1, HNRNPM, USP54, MCU, DDX46, LOC728061, MTMR10, HSPB6, PXDNL, TXLNB, IQCH-AS1,
EYA4, COQ8A, NONO, LOC100286909, EIF4G2, CYRIB, HNRNPA1, NBPF11, EGLN1, OCIAD1, PCM1, HDAC4, STYXL2, GDA, TMED2, FAM217B, PCMTD1, C12orf75, RAB10, BCL6, EXOSC6, LRRC37A2, KSR1, CFL2, ADI1,
LOC100506966, ATOSA, C12orf57, ILF2, EMC10, ANAPC5, DAD1, FAM161B, MAF1, RBM4, PDLIM5, RHEX, ASB5, DHTKD1, RNASEK, ATP6V0E1, PILRB, KCNQ5, STARD7, NOB1, TMEM50A, HNRNPA2B1, MYADM, PPDPF, FITM1,
AGO2, DTX3L, FBXO40, PPIL3, CENATAC, DDX5, TMOD4, RHOU, RNF141, UBE2K, RPL10A, EVL, FAM85A, AK3, LOC100996255, LOC100288685, DPCD, TGFBR3, H3P6, ACSS2, SNRNP200, PLN, EIF3D, IMMP2L, OBSCN,
ANKRD23, SPAG9, RNF115, ZNF317, ARHGAP36, IL17D, IRF2BPL, CMBL, CDK13, TRIM63, CD36, LIX1L, MRPL54, KAT7, MIF4GD, ALDOA, MITF, CLDN12, SSH2, H19, RBM18, VHRT, USP14, NME7, GPAM,
RBM24, LAMTOR1, PPDPFL, RGMA, SMG1, UBE2QL1, SMAD9, DDX39B, LOC100289333, TENT5C, PPP1R1A, PPP1CB, TMEM216, CMSS1, NEXN, GTF2IRD2, SNHG6, STK11, DDX21, SPPL2A, RNF7, SLC16A10, LOC100507625, TMEM245, LOC100506948,
PRRX1, NAA50, JPH2, MYLK3, XIRP1, YY1, MT-CO3, EIF1, HECTD1, RPL4, CYSTM1, HMGB1, ATP6AP1L, ERH, SSPN, SON, SMIM26, ASB8, ACTG1, BKGD, MKNK2, PLIN5, MORF4L1, MEF2D, LONRF3,
HHATL, LINC01002, LOXL4, COLCA1, RPL12, TMEM167B, MYLK2, ZNF532, ALPK3, TADA2B, ETV3, MIB1, CTDNEP1, HNRNPK, KAT6A, SCARA5, XPO4, GLG1, LOC642361, LOC100506295, DUSP28, TBX15, SORBS1, SF3B6, YAE1,
CHMP3, SYNPO2L, SYNPO2, SRP68, CBX3, SCARB2, EEA1, NEAT1, CSDE1, TMEM38A, SLC25A28, HIPK3, MYH7B, MRFAP1, HAPLN4, MAFK, ANKRD9, CFL1, PPP1R3B, RNF185, ZBTB44, NPM1, TLE1, MLXIP, ZNF664,
KLF13, ZBTB4, TPM3, NORAD, ANAPC16, IP6K3, ALKBH2, MBNL1-AS1, USP32, NBPF15, C10orf71, TMEM14B, PLIN4, INKA2-AS1, CIPC, LIN7C, HOXA7, PDPR, SMTNL1, RPL9, NUCKS1, COMMD1, RPS25, SELENOK, SMIM19,
UHMK1, TTC7B, USP22, OAZ1, CCDC3, PRKAA2, NUDT21, SLC7A2, DOK7, PTPRB, RTCB, LOC100506728, ZNF784, H2AJ, CDC42EP3, LOC100129550, GOLT1B, ADAMTSL4, SBDS, HSP90AB1, CXCL14, PCYOX1, SORT1, TOB1, MRPL53,
MRPL1, PWWP3B, SIX1, RNF144B, DNAJC1, QKI, MIR1-1HG, RCOR3, NT5C3A, LMOD2, SRL, KIF1B, XRN1, LOC646903, FOXO3, GTF3C6, SEPTIN2, KIF13A, TOMM6, ARMC1, NUDT19, CCDC47, FKBP5, TRIM7, RPL7A,
COX14, LUZP6, SMAD4, FAM174A, KIF1C, RPS6KB1, ACTB, TMEM179B, STIMATE, RPL28, UBE2G1, JPH1

Down-regulated or lower (238):
TMEM143, ANO5, C4orf17, SYNPO, DDIT4L, MRPL36, SNORA28, LOC100129380, RIPK3, CENPV, HSPA8, TSACC, AFAP1L1, EGFLAM, TMEM9, ZNF511, SIN3B, UQCC4, FDX1, FKRP, RPL21, PPM1J, C4orf54, LOC541472, AMIGO1,
C15orf61, FXN, COQ3, PPP1R14C, NSMCE1, RP9P, TBC1D14, BICDL2, CYB5D2, SYAP1, CIAO2A, VAT1L, RPL14, EEF2K, COL9A2, GUCD1, CDH24, SLC25A30, SLC12A2, MMD2, LGALSL, MT-ND4, RPS24, CWC15, PRR34-AS1,
IGFN1, BOLA3, MYLIP, C1orf122, RPS11, GOLGA2, TMEM52, KLHL41, SNHG16, OR51I1, MRPL41, ZCRB1, SOX9-AS1, CMTM7, NECAB3, NDUFA12, ZP4, PARK7, RAB5IF, LOC285074, COPS9, ADHFE1, ZNF615, LSMEM1, IL34,
FBXO32, DYNC1LI1, RPL19, OXNAD1, ZKSCAN2, IMPDH2, FAU, PPTC7, KLHL31, NARS1, LINC00844, ALKBH5, LOC102723661, RPL35, PLCD4, AR, YWHAG, SLC35F1, ITGB6, CMYA5, SYPL2, SMDT1, GIMAP6, RILP, MRPL27,
LEO1, GUCA1A, LINC00294, PRADC1, FAM90A1, SNHG7, RPS13, HIKESHI, SH3KBP1, CHSY3, GLI2, ZNF740, COQ10A, CNKSR2, MRLN, RNF130, SPAG7, CHCHD10, RCSD1, DUSP1, FSD2, RPL24, PRKG1, TDRG1, PTRHD1,
ATPAF1, GPR160, DLG5-AS1, GLUL, MICOS13, COX4I1, MSS51, ATP5MK, TRAPPC1, PGPEP1, VGLL2, FRMD3, DCAF6, DHRS7C, RPL6, ASB12, BTBD6, ISM2, RPL30, ZFPM1, VAPB, RPP25L, SETD7, LOC100509621, FAM162A,
TP53INP2, HEXIM2, RPS16, TXNDC11, SMIM20, TEAD1, NDUFB10, POLDIP2, TATDN1, LOC100128653, MT-ATP6, KIF5B, RNPS1, FAM3D, C10orf62, C16orf86, MRPL42, LUZP1, EFHD2, RABEP1, DIS3L, MYORG, CITED4, SHISA4, PEBP4,
SLC25A3, OVOL1, MAPT, RHOA, NPY6RP, SPMIP3, MFF, WDR93, PDP1, MCRIP2, XIRP2, NDUFAF5, RPA1, NRAP, ZSWIM7, NAV2-AS4, EEF2, AGMAT, ERP27, FLVCR1-DT, MTLN, DMAC1, LNP1, DANCR, GDE1,
FAM135B, IRX3, PPIEL, RPL34, XPNPEP1, NUDT3, TIMMDC1, NEDD1, LTAP1, ETS1, RPS6, S100A16, PRDX5, LOC100506075, MRPS15, RASD1, CFAP95-DT, STRADB, HDGFL1, LSM10, NEDD9, LOC100510649, RPL27, APPL1, CIART,
MRPS24, FNTB, OSGEPL1, CRTC2, RPS7, ASB2, IDI1, NDUFV3, DDX11L2, TMEM126A, TYW3, ZNF106, RPS10

Gene list: Human skeletal muscle (vastus lateralis) 24 years vs 71 years GDS288 aging:93
Study: GDS288
